Organism: Homo sapiens
Source: Enrichr library RNAseq Automatic GEO Signatures Human
Set type: genes differentially expressed between conditions of a GEO RNA-seq study

Up-regulated or higher (250):
ABCG4, ACKR3, ACP5, ADAMTS12, ADAMTS7, ADAMTS9, ADIRF, ADRA1B, AFF3, AJAP1, ALPP, ALS2, ANK2, ANXA3, APELA, APLP2, ARHGAP10, ARHGEF34P, ARHGEF40, ARL4C, ARSJ, ART5, ATP8B2, B3GALT6, B3GLCT,
BTC, BTD, BTN2A1, C3orf52, CABCOCO1, CALML4, CARMIL1, CBX6, CCDC3, CCDC93, CD200, CD248, CD99, CDC50B, CHN2, CHRDL1, CLDN19, CLEC3A, CLIC6, CNN1, CNTN3, COCH, COL4A2, COL9A2, COL9A3,
CPVL, CYB5R2, DCDC2, DCLK1, DDAH1, DDIT4L, DKK3, DNASE2, DPY19L2P4, DSE, ECEL1P1, ECEL1P2, EDN1, EEIG1, EFNB3, ELK3, EMC10, EMILIN2, ENOX1, F5, FAM171A2, FAM171B, FBLIM1, FBN1, FGD1,
FGFRL1, FN1, FOXO6, FRZB, FUT4, FZD7, GALNT18, GALNT5, GAS1, GBA1, GCSAM, GDPD5, GLUD2, GOLM1, GPC4, GPR176, GREB1L, GRIP1, GYG2, H2AC18, HFE, HPGD, ICA1, IGF1, INAVA,
IQSEC2, IRS1, ISM2, ITGA5, ITPRIPL1, JPH1, JPH4, JUP, KCNA1, KCNQ4, KIF3C, KIF5C, KREMEN1, L3MBTL3, LACC1, LAMC1, LARGE2, LAYN, LGR4, LHFPL6, LRP11, LRRC32, LRRC8C, LRRFIP1P1, LRRN2,
LY75-CD302, LYN, MAL2, MAP1LC3C, MAP3K3, MAP6, MAP7, MAP7D2, MARVELD3, MASP1, MATN2, MDK, MEIS3, MEIS3P2, MELTF, MMP14, MMP28, MRGPRF, MSI1, MYBPC2, MYRF, NALF1, NBPF15, NCS1, NECTIN1,
NFATC2, NMNAT2, NOTCH2NLA, NPM2, NRGN, NUP93, OCIAD2, OR2A9P, P3H2, PAK6, PALLD, PCDHGC3, PDGFRB, PDZD4, PGGHG, PIK3C2B, PKP2, PLEKHA6, PLEKHA7, PLEKHH2, PLEKHO1, POFUT1, PPP2R3A, PRDM6, PRICKLE1,
PRKCH, PRPS2, PRR15, PTK7, PTPN21, PTPRB, PTPRQ, PURG, RAB11FIP4, RAB25, RAPH1, RARRES2, RASGEF1B, RGS14, RGS22, RHOB, RIPK3, RTN2, SACK1H, SELENBP1, SELENOV, SELL, SEMA3F, SERAC1, SHROOM4,
SIAE, SKI, SLC12A5, SLC16A9, SLC2A10, SLC2A13, SLC35C1, SLC38A3, SMPD2, SNX9, SOX11, SPATS2L, SPTBN2, ST6GALNAC6, STAG3L1, STK39, STOX1, SULT4A1, SUSD1, SYNGR1, SYT11, TBC1D30, THBS2, TIMP2, TMEM130,
TMEM132A, TMEM178B, TMEM200B, TMEM63C, TMSB15B, TPBG, TPM2, TRANK1, TRIL, TRIO, TRO, TSHZ3, TSPAN5, TTBK1, VANGL2, VGLL4, VSIG2, VWA1, WLS, WNT2B, WNT3, WNT4, WNT6, XKR8, ZNRF3

Down-regulated or lower (250):
SMAD5, ISCU, KALRN, BICC1, SPATA18, SCAI, CLRN1, TSN, CTH, TAC3, LPXN, OVCH1, CSMD2, UBR2, OAS1, SAMD9, SERPINA5, ERMP1, ABHD14B, TOMM40L, RP11-166N6.3, MTARC2, RMI1, RPL23AP30, SPOCK1,
TMOD1, TPPP2, ALDOC, ST6GALNAC2, POLH, LCA5L, TMEM218, C10orf105, RP11-795F19.5, LETMD1, UHMK1, USP18, SLC46A3, MEGF10, HMGB4, ZNF883, TUBA8, ZMAT3, IMPG2, MARF1, HNRNPA1P35, SLC6A16, CYTL1, KRABD2, PCBP2P1,
CEND1, ETFDH, EIF4A2, ADCY10P1, EPHB1, DCN, SLC15A4, LRPPRC, ZNF528, U2AF1L4, TLCD1, NFATC3, PCDHA3, PRUNE2, GBGT1, REPS2, STAT1, FBXO40, TMEM232, ZNF300P1, SPINK4, GHITM, MRPL35, GARIN1B, MYO18A,
RRM2B, AC008746.5, SMTNL1, MRPS18B, IFIT2, DNAJC27, CS, THNSL1, CLEC4G, ABCA17P, GRAMD1C, ME2, RP11-447H19.3, ITGBL1, TPRG1L, TMEM116, DENND2D, CLK2, DLST, OTUB2, CELF2, DLAT, NXF5, MPC1, STXBP1,
DMC1, APH1B, GFM2, SLC35A4, NALCN, OAS2, CTD-2553L13.7, GJB7, CLASP1, PEX12, SLC22A15, TIGD7, CTD-2105E13.6, AKR7A2, MAP3K13, SEC31A, HYKK, STK17B, ZNF525, COX6B2, RPL23AP23, PALS2, CD37, FGF14, TMEM204,
MCEE, FBXO24, OAS3, RP11-166N6.1, CDKL4, DNER, CC2D2A, SAMD9L, PRKAB2, TRIM14, ZNF572, KERA, CLEC4GP1, GRB10, NOS2P3, MIR1199, SESN1, LRRC34, NXPH4, DPY19L2, ROPN1B, ZFP37, MTCO1P28, MX1, EEF1AKMT3,
KDR, ARL2, RP11-335G20.7, KRT8P41, TBC1D4, CASP7, TMTC1, TRIM52, FCGRT, RP11-496H1.1, DDT, PAPOLG, PTCD2, LSM3P4, AC006427.2, CDH12, ABCA5, PDZRN4, COX15, SAR1B, ABCA10, SPX, RPL29P25, RP11-58E21.1, MBOAT2,
ZNF546, ATP8A1, GLP1R, SUCO, WDR5B, COL3A1, SFXN1, ZNF808, SOD3, DHX40P1, ABCA8, CA10, TET1, SP100, PIAS2, HOMEZ, MDH1B, KCNJ10, ENTPD5, PDHA1, RP11-1110J8.1, GMCL1, PDLIM1, RTL8B, PCDHGA6,
WDFY2, WDR49, RFPL3S, MSH4, PDGFD, PCDHA2, CEP95, RAB33A, CEP192, MBTD1, TPP1, MGLL, NTPCR, C2orf68, TMCO6, UPF3AP2, AACSP1, CYCS, INPP4B, FRYL, AKR1B10, FASTKD1, MRPS25, HADHB, TUB,
TRIM69, SLC35G6, CTD-2195M15.1, RP11-562I5.1, FTOP1, APOBEC3C, SLC2A6, RAB28P5, PAIP2B, AC074141.3, IMMT, CACNA2D3, NR1I3, RHCE, AMY2B, ADAM28, ATAT1, NDUFA10, TMX2, AKR1B1, PTCD3, MID1IP1, NDUFA9, DARS2, AC024937.6

Gene set: Presymptomatic Late-Onset Degenerative Trinucleotide GSE142538 3
Study: GSE142538
